Organism: Homo sapiens
Source: Enrichr library Old CMAP
Set type: genes differentially expressed after treatment with a drug or compound
Resource: http://www.broadinstitute.org/cmap/

Up-regulated or higher (100):
- S100P (S100 calcium binding protein P)
- ZSCAN12 (zinc finger and SCAN domain containing 12)
- SLC1A4 (solute carrier family 1 member 4)
- CDK19 (cyclin dependent kinase 19)
- OSGIN1 (oxidative stress induced growth inhibitor 1)
- HIF1AN (hypoxia inducible factor 1 subunit alpha inhibitor)
- DTNA (dystrobrevin alpha)
- OAS2 (2'-5'-oligoadenylate synthetase 2)
- SLC30A1 (solute carrier family 30 member 1)
- MT2A (metallothionein 2A)
- POLR2J4 (RNA polymerase II subunit J4 (pseudogene))
- DDIT4 (DNA damage inducible transcript 4)
- LINC00216 (long independently transcribed non-coding RNA 216)
- CADM4 (cell adhesion molecule 4)
- CFLAR (CASP8 and FADD like apoptosis regulator)
- ACADSB (acyl-CoA dehydrogenase short/branched chain)
- MED14 (mediator complex subunit 14)
- YY2 (YY2 transcription factor)
- H4C8 (H4 clustered histone 8)
- NEDD9 (neural precursor cell expressed, developmentally down-regulated 9)
- FBXW12 (F-box and WD repeat domain containing 12)
- MED25 (mediator complex subunit 25)
- P2RY6 (pyrimidinergic receptor P2Y6)
- PRB1 (proline rich protein BstNI subfamily 1)
- ATF3 (activating transcription factor 3)
- COL1A1 (collagen type I alpha 1 chain)
- ZMIZ2 (zinc finger MIZ-type containing 2)
- FZD10 (frizzled class receptor 10)
- MAGEF1 (MAGE family member F1)
- FER (FER tyrosine kinase)
- MARS1 (methionyl-tRNA synthetase 1)
- RPS6KA2 (ribosomal protein S6 kinase A2)
- SUGP1 (SURP and G-patch domain containing 1)
- TAT (tyrosine aminotransferase)
- CEP162 (centrosomal protein 162)
- ZNF573 (zinc finger protein 573)
- AKR1C2 (aldo-keto reductase family 1 member C2)
- NFX1 (nuclear transcription factor, X-box binding 1)
- KCNJ4 (potassium inwardly rectifying channel subfamily J member 4)
- IL4R (interleukin 4 receptor)
- POLR1HASP (POLR1H antisense, pseudogene)
- HFE (homeostatic iron regulator)
- MT1F (metallothionein 1F)
- STAG3L4 (STAG3 cohesin complex component like 4 (pseudogene))
- QKI (QKI, KH domain containing RNA binding)
- TRIB3 (tribbles pseudokinase 3)
- PTTG3P (pituitary tumor-transforming 3, pseudogene)
- SPG21 (SPG21 abhydrolase domain containing, maspardin)
- FHL1 (four and a half LIM domains 1)
- SLC7A11 (solute carrier family 7 member 11)
- OASL (2'-5'-oligoadenylate synthetase like)
- CUL4B (cullin 4B)
- RAB29 (RAB29, member RAS oncogene family)
- MFAP3L (microfibril associated protein 3 like)
- MT1HL1 (metallothionein 1H like 1)
- SAV1 (salvador family WW domain containing protein 1)
- UTP25 (UTP25 small subunit processome component)
- TXNRD1 (thioredoxin reductase 1)
- KBTBD11 (kelch repeat and BTB domain containing 11)
- PMAIP1 (phorbol-12-myristate-13-acetate-induced protein 1)
- CTSF (cathepsin F)
- POFUT2 (protein O-fucosyltransferase 2)
- AKR1C1 (aldo-keto reductase family 1 member C1)
- ARHGEF2 (Rho/Rac guanine nucleotide exchange factor 2)
- IFI6 (interferon alpha inducible protein 6)
- ARTN (artemin)
- MT1E (metallothionein 1E)
- LPIN2 (lipin 2)
- NUPR1 (nuclear protein 1, transcriptional regulator)
- CEP97 (centrosomal protein 97)
- COG4 (component of oligomeric golgi complex 4)
- PLCB3 (phospholipase C beta 3)
- MT1H (metallothionein 1H)
- EZR (ezrin)
- MID1 (midline 1)
- CLCN2 (chloride voltage-gated channel 2)
- RRAGD (Ras related GTP binding D)
- HMOX1 (heme oxygenase 1)
- TTC28 (tetratricopeptide repeat domain 28)
- SUGP2 (SURP and G-patch domain containing 2)
- OCLM
- OTUB2 (OTU deubiquitinase, ubiquitin aldehyde binding 2)
- REST (RE1 silencing transcription factor)
- B4GALNT1 (beta-1,4-N-acetyl-galactosaminyltransferase 1)
- LRP8 (LDL receptor related protein 8)
- TRAK1 (trafficking kinesin protein 1)
- MDFI (MyoD family inhibitor)
- PKD1L1-AS1 (PKD1L1 antisense RNA 1)
- ZNF778 (zinc finger protein 778)
- KRT17 (keratin 17)
- VLDLR (very low density lipoprotein receptor)
- PMS2P3 (PMS1 homolog 2, mismatch repair system component pseudogene 3)
- NF2 (NF2, moesin-ezrin-radixin like (MERLIN) tumor suppressor)
- NFRKB (nuclear factor related to kappaB binding protein)
- CDC42BPA (CDC42 binding protein kinase alpha)
- GOSR1 (golgi SNAP receptor complex member 1)
- VEGFA (vascular endothelial growth factor A)
- MT1G (metallothionein 1G)
- TAF1 (TATA-box binding protein associated factor 1)
- MT1X (metallothionein 1X)

Down-regulated or lower (100):
ATP7B, PIGL, ZFHX3, UBXN6, TRAPPC6A, RBL1, NBEAL2, IRF6, TMEM62, KIF18A, SLC2A10, DYNC2H1, LOC100288413, FRAT1, THNSL1, BAMBI, KPNA4, SMAD7, EPHA4, IRX5, CWF19L1, ENTPD5, CHST7, NCK2, DAPP1,
ARMC7, TRIM45, ARID4A, CTSC, PWP2, OPA3, ZNHIT2, TM7SF2, TEDC2, LYRM9, FOXJ2, ZNF254, SCUBE2, PC, FBRS, TPTE, GNG4, DNMBP, H1-3, GPRC5C, PCP4, H1-10, PARD6A, TNKS2, RGS19,
MINDY1, LOC100288007, NOL6, SARS2, SH2D4A, KIAA0753, CCDC85C, CTSV, CBX4, NEK11, RAPGEF6, KIF3A, CISH, ANKFY1, LZTR1, CSAD, ERF, ARRB2, WLS, RIPK1, ZNF668, DHRS3, GLS2, CENPQ, LMCD1,
TPST2, TBL1XR1, ZNF250, HIRA, BRINP3, MOSPD3, PCYT2, CTSK, FERRY3, VPS33A, APBB3, TRIM52, CHST11, ARHGAP11A, RANGRF, RWDD2A, MSX1, ZNF767P, CACNG4, ZKSCAN3, SIGIRR, COLGALT1, CCNE1, COPS7B, UNC13B

Gene set: fluorometholone-6247
